AB-96-XV75_1uM
Homo sapiens, Harmonizome dataset NIBR DRUG-seq U2OS MoA Box Gene Expression Profiles

Dose=1uM, Dapsone (Novartis, 2955)

Link: https://pubchem.ncbi.nlm.nih.gov/compound/2955
Set type: drug perturbation
Association: gene-drug perturbation associations by differential expression of gene following drug perturbation
Measurement: gene expression by RNA-seq

Increased expression (84):
CCT7, NT5DC2, VPS28, SEC61A1, TIMP1, CISD1, RPL37A, HMGA1, COX8A, NDUFA9, MAP2K2, EIF5AL1, NDUFB10, RPL18, RPS5, RPS15, MVP, LGALS1, SNRPB, PCOLCE, ROMO1, KRT17, MFSD2B, SSNA1, PLXNB2,
RNASEH2A, NDUFA13, FSTL3, NAA10, MAPKAPK2, RPS18, TMEM9, COX5B, RABAC1, FTL, RPLP2, UBTD1, BAG6, SHISA7, YIF1A, POLR2I, TMEM109, SERPINA6, ADRM1, POLR2E, FAAP20, SRMS, BCAR1, RPS14, PPP6R1,
IER3, CCNI, NDUFA11, FAM50A, DRG2, SCAND1, HSD17B10, CYBC1, NDUFS7, MOGS, SLC25A6, IMPDH2, BOP1, SNX8, PLEC, GSTP1, ECI1, PPP4C, TPM2, RBM38, ASL, PDLIM4, PSMD1, ATP5ME, CLPTM1,
YDJC, HYAL2, HSPB1, IPO4, NDUFA3, LSM7, COX6B1, PSMC3, CCDC85B

Decreased expression (137):
- MAGEA1 (MAGE family member A1)
- MRFAP1 (Morf4 family associated protein 1)
- CDYL (chromodomain Y like)
- CERS6 (ceramide synthase 6)
- RSL24D1 (ribosomal L24 domain containing 1)
- TPM1 (tropomyosin 1)
- NEFL (neurofilament light chain)
- WTAP (WT1 associated protein)
- RPL4 (ribosomal protein L4)
- SRSF3 (serine and arginine rich splicing factor 3)
- LRRC37B (leucine rich repeat containing 37B)
- RBM3 (RNA binding motif protein 3)
- EEF1A1 (eukaryotic translation elongation factor 1 alpha 1)
- TARDBP (TAR DNA binding protein)
- RAN (RAN, member RAS oncogene family)
- RBMXL1 (RBMX like 1)
- RPL6 (ribosomal protein L6)
- RPS4X (ribosomal protein S4 X-linked)
- CKS1B (CDC28 protein kinase regulatory subunit 1B)
- RPL9 (ribosomal protein L9)
- PGK1 (phosphoglycerate kinase 1)
- SEPTIN2 (septin 2)
- EIF3I (eukaryotic translation initiation factor 3 subunit I)
- PCLAF (PCNA clamp associated factor)
- RPL27A (ribosomal protein L27a)
- CAND1 (cullin associated and neddylation dissociated 1)
- RPS12 (ribosomal protein S12)
- BEST1 (bestrophin 1)
- AP2B1 (adaptor related protein complex 2 subunit beta 1)
- SEC31A (SEC31 homolog A, COPII component)
- TPT1 (tumor protein, translationally-controlled 1)
- BNIP2 (BCL2 interacting protein 2)
- STMN1 (stathmin 1)
- DHRS2 (dehydrogenase/reductase 2)
- PPP2CA (protein phosphatase 2 catalytic subunit alpha)
- SLC39A14 (solute carrier family 39 member 14)
- CNBP (CCHC-type zinc finger nucleic acid binding protein)
- YBX3 (Y-box binding protein 3)
- RPS20 (ribosomal protein S20)
- ZNF664 (zinc finger protein 664)
- RPS8 (ribosomal protein S8)
- FEN1 (flap structure-specific endonuclease 1)
- NDUFA10 (NADH:ubiquinone oxidoreductase subunit A10)
- SRSF2 (serine and arginine rich splicing factor 2)
- GORASP2 (golgi reassembly stacking protein 2)
- CNIH1 (cornichon family member 1)
- KMT2E (lysine methyltransferase 2E (inactive))
- PLPP5 (phospholipid phosphatase 5)
- MUS81 (MUS81 structure-specific endonuclease subunit)
- ELP2 (elongator acetyltransferase complex subunit 2)
- NBEAL1 (neurobeachin like 1)
- PXMP2 (peroxisomal membrane protein 2)
- CCDC47 (coiled-coil domain containing 47)
- TMSB10 (thymosin beta 10)
- PCLO (piccolo presynaptic cytomatrix protein)
- ID3 (inhibitor of DNA binding 3)
- MELK (maternal embryonic leucine zipper kinase)
- RPS23 (ribosomal protein S23)
- GLRX5 (glutaredoxin 5)
- RPL17-C18orf32 (RPL17-C18orf32 readthrough)
- PPM1D (protein phosphatase, Mg2+/Mn2+ dependent 1D)
- PARD6G (par-6 family cell polarity regulator gamma)
- TAF9 (TATA-box binding protein associated factor 9)
- ZNF260 (zinc finger protein 260)
- LDHB (lactate dehydrogenase B)
- RPL23 (ribosomal protein L23)
- INTS2 (integrator complex subunit 2)
- TYMS (thymidylate synthetase)
- SERPINB1 (serpin family B member 1)
- IL11RA (interleukin 11 receptor subunit alpha)
- IDI1 (isopentenyl-diphosphate delta isomerase 1)
- NUAK1 (NUAK family kinase 1)
- TMEM186 (transmembrane protein 186)
- MRPL18 (mitochondrial ribosomal protein L18)
- ACTN1 (actinin alpha 1)
- RPS6 (ribosomal protein S6)
- ACTG1 (actin gamma 1)
- TMED10 (transmembrane p24 trafficking protein 10)
- DAND5 (DAN domain BMP antagonist family member 5)
- CCDC43 (coiled-coil domain containing 43)
- PPP3CB (protein phosphatase 3 catalytic subunit beta)
- TIMM17A (translocase of inner mitochondrial membrane 17A)
- KLHDC2 (kelch domain containing 2)
- EIF1 (eukaryotic translation initiation factor 1)
- TPX2 (TPX2 microtubule nucleation factor)
- JPT1 (Jupiter microtubule associated homolog 1)
- COX7A2L (cytochrome c oxidase subunit 7A2 like)
- TMEM242 (transmembrane protein 242)
- RPL12 (ribosomal protein L12)
- CFAP20 (cilia and flagella associated protein 20)
- STYX (serine/threonine/tyrosine interacting protein)
- MORF4L1 (mortality factor 4 like 1)
- RAB5IF (RAB5 interacting factor)
- PPP2CB (protein phosphatase 2 catalytic subunit beta)
- EIF4A2 (eukaryotic translation initiation factor 4A2)
- RECK (reversion inducing cysteine rich protein with kazal motifs)
- GPBP1L1 (GC-rich promoter binding protein 1 like 1)
- NFKBIA (NFKB inhibitor alpha)
- CAP1 (cyclase associated actin cytoskeleton regulatory protein 1)
- CYB5A (cytochrome b5 type A)
- RIC1 (RIC1 partner of RAB6A GEF complex)
- PSMG3 (proteasome assembly chaperone 3)
- RPL23A (ribosomal protein L23a)
- ARGLU1 (arginine and glutamate rich 1)
- RPS17 (ribosomal protein S17)
- PLK2 (polo like kinase 2)
- NARS2 (asparaginyl-tRNA synthetase 2, mitochondrial)
- RRM2 (ribonucleotide reductase regulatory subunit M2)
- KNSTRN (kinetochore localized astrin (SPAG5) binding protein)
- N4BP1 (NEDD4 binding protein 1)
- NSMCE3 (NSE3 component of SMC5/6 complex)
- COX7A2 (cytochrome c oxidase subunit 7A2)
- GTF2A2 (general transcription factor IIA subunit 2)
- XPO1 (exportin 1)
- SPARC (secreted protein acidic and cysteine rich)
- DDX17 (DEAD-box helicase 17)
- PRKDC (protein kinase, DNA-activated, catalytic subunit)
- MTHFD2 (methylenetetrahydrofolate dehydrogenase (NADP+ dependent) 2, methenyltetrahydrofolate cyclohydrolase)
- LUC7L3 (LUC7 like 3 pre-mRNA splicing factor)
- MAP1LC3B (microtubule associated protein 1 light chain 3 beta)
- REST (RE1 silencing transcription factor)
- EFCAB14 (EF-hand calcium binding domain 14)
- TAF1D (TATA-box binding protein associated factor, RNA polymerase I subunit D)
- DUSP3 (dual specificity phosphatase 3)
- CYCS (cytochrome c, somatic)
- MSRA (methionine sulfoxide reductase A)
- TMPO (thymopoietin)
- ANAPC13 (anaphase promoting complex subunit 13)
- RTF2 (replication termination factor 2)
- SIN3A (SIN3 transcription regulator family member A)
- SART3 (spliceosome associated factor 3, U4/U6 recycling protein)
- TPM3 (tropomyosin 3)
- FSTL1 (follistatin like 1)
- TRIM73 (tripartite motif containing 73)
- GNAS (GNAS complex locus)
- NDN (necdin, MAGE family member)
- CIAPIN1 (cytokine induced apoptosis inhibitor 1)
